Set: vemurafenib DB08881 human GSE37441 sample 2562
Species: Homo sapiens
Database: Enrichr library Drug Perturbations from GEO
Study: GSE37441
Set type: genes differentially expressed after treatment with a drug or compound
Resource: http://www.ncbi.nlm.nih.gov/geo/

Up-regulated or higher (253):
ABRACL, ACP5, ACSL1, ADAMTS8, ADGRD1, AICDA, ANP32A, APOA5, ARX, ASPG, ATP1B2, ATP6V1G2, BCAS3, C1orf105, C20orf181, CALML3-AS1, CANT1, CCDC186, CCDC187, CCDC88C, CCL21, CCNP, CD164, CEACAM22P, CENPW,
CFAP43, CFAP77, CHCHD7, CHST1, CIT, CITED2, CLCN1, CLDND2, CLK1, CLTC, CNTFR-AS1, COL27A1, CRBN, CREM, CRISP2, CRYGB, CSAG3, CSTF3, CXorf65, CYP2A6, CYP2C9, CYP3A43, CYP4F11, CYP7B1, DMXL1,
DNAH7, DNAJC27, DTL, EBLN2, EFNA1, EIF2S1, EMC9, ENPP3, EPAS1, EPM2AIP1, ESAM, FAM171A2, FAM76A, FAM86FP, FLJ41455, FOXN1, GADD45B, GAS1, GGA2, GIMAP5, GLI1, GLP1R, GLYATL1, GNA13, GPC4,
GPR101, GPR143, GPR150, GSTT1, GUCA2B, H2AP, HAAO, HEY2, HLA-G, HNRNPC, HOXA7, HTATSF1, HUWE1, ID2, IGFBP6, IHH, IL36A, IRX1, ITGA2, JAZF1, KAT7, KCNJ13, KHDC4, KLHL21, KRTAP12-4,
LCN1, LHB, LILRA1, LINC00303, LINC01243, LINC01396, LOC100130452, LOC100132352, LOC284023, LOC730101, LPCAT3, LRBA, LRCOL1, LTA, MAF, MAFK, MAN2B1, MICAL2, MIR1224, MIR1247, MIR1263, MIR146A, MIR149, MIR184, MIR2278,
MIR23A, MIR302A, MIR30C1, MIR616, MIR9-2HG, MMP15, MSTO2P, MTMR9LP, MUSK, MX1, MYBPHL, MYLIP, MYO1G, MYORG, NACA4P, NFIL3, NFKBIA, NKX6-1, NLRP9, NUBP2, NUDT12, NUMB, NUTM2F, OMD, OMG,
OR1L8, OR2L3, OR52D1, OR52E4, OR6C1, OTX1, PAK3, PAN2, PART1, PIM1, PLD4, PNMA3, POLQ, POR, POU6F1, PP14571, PPIAL4A, PRKRIP1, PRPF39, PRPS1, RAB25, RAD23B, RBAK, REPIN1, RFLNA,
RGMA, RGMB, RGS2, RIOX1, RNASE2CP, RNF185, RNF19B, RNPC3, RNU105C, RRAGC, RTP1, RTTN, SELENBP1, SEPTIN7, SGTA, SLC35F3, SNHG12, SNORA61, SNORD99, SOWAHD, SOX17, SOX4, SPATA12, SRARP, SRSF8,
STAC3, STEAP4, STS, STX18, SUMO4, SUV39H2, TAFA1, TANGO2, TARDBP, TBC1D3P1-DHX40P1, TCHHL1, TDRD12, TEDDM1, TERF2, TGDS, THAP9, TIPE2, TLE2, TMC8, TMCO5A, TMEM130, TMEM167B, TMEM65, TOB2, TP53INP1,
TPM3P9, TSC22D4, TTTY1, TTTY4B, TTTY8, TXNIP, UBD, UGDH, UNK, VLDLR-AS1, VPREB3, VSTM5, ZBED3, ZBTB2, ZBTB46, ZCCHC2, ZFP2, ZNF223, ZNF276, ZNF354C, ZNF362, ZNF385A, ZNF526, ZNF57, ZNRD2,
ZSCAN31, ZSWIM1, ZZZ3

Down-regulated or lower (347):
SCML2, PLK3, GDF15, SLC6A12, SENP3, DUSP5, CCDC126, MED30, RLN2, JUN, CLEC18A, MYC, ADCK5, SCML4, SCLY, KCTD8, LMAN1L, SCN10A, ZNF697, SNORA73A, BIN3, SLC16A6, ZNF594, CAMK1, PNMA2,
PLEKHG6, GSK3A, OR10X1, SLC5A11, OR13C2, ZC3H3, MEIS3, ABL2, NEFM, MIR193A, IL1B, C6orf118, LIPE-AS1, ESPL1, ZNF503, PRR5L, FGF14-AS2, FRMD6, SCX, NR4A2, POU3F2, COL7A1, ARFRP1, CXCL1, SSH1,
FAM43A, HBE1, ALPI, LOC100288238, DNAH11, ANKRD46, TBX2, RIPK4, TIMP3, PTGES, CTF1, OR1N1, CLCA1, WNT3, CH25H, EFNA3, CFHR4, NCR1, PLEKHO2, ABHD8, LOC100128288, NBEAP1, DDIT4, ZNF860, CCN2,
MEPCE, CXCL8, AADACL2, CCL20, PHLDA1, SMAD7, NTMT2, IRF2BPL, MIR551A, IRF2BP2, EGR2, MIDN, CNR1, TMCO2, CEBPB, TFAP2D, SNORD38A, FOSL1, TRIB2, ZNF326, SNORA29, KISS1, MIR221, PRRT1, ZNF705EP,
FRMD4A, SLC26A2, STXBP4, POLH, MIR623, BPNT1, PLAAT2, KRTAP19-5, SNORD32A, MIR139, OPRK1, GPR3, ATP6V1E2, CDK5R1, DUSP19, RLF, TRHDE, MIR424, LRATD2, MAP1LC3C, RND3, TENT5A, CPLX4, FBXL20, GANAB,
FOS, ADM, MIR339, BCL6, MYDGF, ETV3, LOC101927762, LOC388849, PWWP2A, LRP2BP, MIR1208, BEST4, IL12A, SF3B3, NDUFC2, ALOX12, SPTAN1, METRN, SPMIP3, TGIF1, SNAR-A1, SGK1, NPPC, TNFAIP3, IER3,
SCGB1C1, FBXL16, RNF145, ZNF282, OR1C1, CHADL, SIPA1L2, MBOAT7, POLM, VASH2, PSG10P, KLF9, TNFRSF12A, SLC2A3, GLYATL2, CGAS, COL25A1, CPNE5, LTBR, NAT10, LIF, ZNF738, PLEKHF1, ZC3H12C, P3H4,
STAB1, TAB2, LRRFIP1, CDKAL1, UNC93A, MIR654, ICOSLG, PFDN2, CLCN2, LOC100129216, HBEGF, RGS1, UCN2, HOXB2, MIR101-2, AKAP8L, TSSC4, PCP4, RHOB, BHLHE40, MIR635, TIMM17A, IER2, HEY1, TDRD7,
CFAP47, USP18, PBX4, MAP3K1, GPR158, EGR3, TMEM44, GFOD1, NFE2, ITPRIP, GABARAP, MIR1281, RAG2, KIAA0408, BMS1P1, PTPRH, CCDC71, ANKRD33B, MARCHF3, SPRY2, VTI1A, DUSP6, DNAJC3, SNORA73B, TRIB3,
PTGS2, PPIP5K1, STX1A, SYMPK, FHL3, ERRFI1, VIPR1, OAZ2, SCARNA9L, CAVIN3, PPM1L, SNORA67, FOXN2, MIR612, AXIN2, CD19, SNORA24, PPP1R18, MIR548I2, MCL1, AHCY, DNAJB1, PDIA3P1, ODAD1, KDM1B,
CCL3L3, PCSK4, PPP1R15A, LOC100128059, KCNIP4-IT1, NFKBIZ, VN1R1, OR8D1, TMED10, MYEF2, MIR548C, KLF6, SLC10A1, SPRY4, SNORD100, ITPK1-AS1, MC1R, KLF2, LINC00235, SGO1, ZC2HC1B, HIF1AN, POLR3K, KRCC1, ID3,
ZNF562, SH2B3, L2HGDH, CC2D1A, LIMK1, DOK3, MIR660, SLAMF1, SNORA3B, SCHIP1, ABCB8, MSX1, BHLHA15, ZNF442, LIMD2, EGR1, USP28, RBPJL, ZNF689, MIR744, NDE1, TFAP2C, SCARNA3, BTD, DUSP4,
STRA13, SPRY1, UBALD2, ARPC1B, CALCOCO1, PRMT1, GOLGA8A, C11orf52, SPATA19, CDKN2D, B4GALT5, LDLR, ZFP36L1, LOC100131514, CCDC87, CCDC8, APOLD1, XRRA1, PIM3, PDE4B, ZNF518B, FAM74A4, ACY1, MIR1914, KDR,
NR1H2, TRIM46, CLIC1, CST6, ERVV-1, IL13RA2, AURKB, SPMIP9, RUNX3, MORN5, SOFU1, NABP1, ADAMTS16, IQGAP3, SNORD14A, ZNF664, HMG20B, TSPAN14, HES1, EEF1G, AVPR1B, PFKFB4
